Arginine Methyltransferase Prmt1 Palatogenesis GSE114894 1
Mus musculus, Enrichr library RNAseq Automatic GEO Signatures Mouse

Study: GSE114894
Set type: genes differentially expressed between conditions of a GEO RNA-seq study

Up-regulated or higher (250):
Meiosin, 4930447C04Rik, Begain, Zfp746, Mymx, Atp1a2, Fndc3c1, Gm2026, Rgs16, Smoc1, Hnrnph3, Arpp21, Myh3, Islr, Myl1, Tubb2b, Ntrk3, Matn3, B3gat2, Chrnd, Cdon, Ntrk1, Peg10, Actn2, Syp,
Pcdhga12, Matn4, Sv2a, Prokr2, Cacna1a, Tbx15, Nkx3-2, Coro2b, Mapk8ip2, Otog, Art1, Tnnc1, Rxrg, Csdc2, Trim72, Stra6, Unc5d, Rragd, Tnni1, Elmod1, Sorbs2, Pknox2, Pdgfc, Tmem59l, Grid1,
Ccdc141, Hs3st3b1, Egfr, Epyc, Cyth3, Tcf7l2, Edn3, Col2a1, Gpt2, Diablo, Crabp1, Rspo3, Rflna, Amot, Pitx3, Phactr1, Snx14, Insyn2a, Csmd2, Lrrn1, Atp2a1, Chrnb1, Poln, Tnik, Gm19426,
Has2, Col9a1, Septin4, Rpl5, Pear1, Klhl40, Ppfia4, Syngap1, Acta1, Pcyt2, Dpp10, Sult4a1, Npy, Diras2, Olfm4, Chd5, Rps13-ps1, Atcay, Cytl1, Vps51, Mia, Myl6b, Hapln1, Pspc1, Ypel1,
Chrng, Glrb, Foxc1, Dnajc7, Nrxn2, Kirrel3, Tpm2, Flnc, Kcnj2, Lgr5, Zfp648, Camk2a, Dner, Ebf3, Klhdc8b, Stk26, Syt11, Tnnc2, Gpr4, S100b, Mybph, Shisa2, Ebf2, Fbxl3, Eda2r,
Rnf169, Klhl41, Amy1, Trp53inp1, Jph4, Hspb2, Degs2, Clcn1, Epha4, 2210418O10Rik, Dmc1, Mylk4, Ntm, Barx1, Des, Matn1, Hic1, Cilp, Iffo1, C1qtnf7, Cend1, Rgs2, Emx2, Mymk, Itm2a,
Nlgn3, Tubb4a, Cnmd, Nutf2, Pde3a, Mustn1, Rrad, Gm13135, Six1, Cacna1s, Moxd1, Myog, Col6a6, Fndc5, Npr3, Gm45234, Paxbp1, Chrna1, Alpk3, Foxp4, Kcnd2, Syne4, Fgfr4, Cdh15, Bnc1,
Plpp3, Lhfpl2, Actc1, Vat1l, Slc22a17, Mybpc1, Extl1, Adamts9, Gm7972, Adamts15, Tnnt1, Scn1a, Bin1, Acta2, Gpatch8, 4933427G23Rik, Cacng1, Myh7, Pea15a, Cxcl12, Rgs8, Scx, Fzd8, Tmem38a, Ogfr,
Unc45b, Stx1a, Pamr1, Acan, Insrr, Fgf5, Nxph4, Sprn, Pcdhgb8, Mylpf, Clcn3, Egfem1, Tmem229b, Npdc1, Il33, Itga7, Gm3752, Gjc1, Myom3, Adcyap1r1, Limch1, Slc26a1, Glipr2, Nr2f1, Tspan8,
Thbs4, Myl4, Plxna2, Kank4, Asb2, Casq2, Spg21, Fxyd7, Cacng8, Magel2, Nnat, Col9a3, Eme2, Chrna4, Tnnt2, Ablim3, Glrx2, Ppp1r3f, Myod1, Cemip, Taf7, Synpo2l, Shisa3, Smyd1, Lmod3

Down-regulated or lower (250):
Cldn4, Sema3e, Ibsp, Irak1, Cd300ld3, Ap1m1, Ccdc3, Krtdap, Junb, Tmem200b, Cfap44, Myo19, Sp7, H2az2, Serpinb11, C1s1, Ppm1e, Phospho1, Vmp1, Eif4g3, Pmaip1, F11r, Ier3, Ano1, Atosa,
Ifitm5, Gsg1l, Mmp13, Itga10, Dsp, Ttc7, Mthfd1l, Ern1, Fam167a, Pitrm1, Nptxr, Serpinb5, Smpd3, Kctd11, Tnfrsf12a, Itga8, Fmod, Fkbp11, Hr, Cimap3, Pcdhga2, Pced1a, Tmem97, Tmem107, Pycr1,
Krt6a, Mapda, Cd109, Arsb, Stat3, Col5a2, Tpd52, Tmprss4, Cdc20b, Ctsk, Mab21l4, Ptgfrn, Ptgfr, Serpinb8, Serpine2, Entpd3, Kctd10, Cfap184, Plcd1, Col12a1, Mgll, Gjb2, Mst1r, Sgsh, Prss35,
Loxl1, Fgf21, Epha8, Sfn, Slc8a3, Col16a1, Gjb4, Cfap206, Ogdhl, Wdr90, Omd, Krt17, Efhc1, Pcdhgb1, Dnai3, Il24, Tekt1, Clec11a, Ell2, Ercc6l2, Fosl2, Lmo7, Trim29, Cped1, Tagln,
Acsl5, Bcl6b, Gal, Cldn10, Slc6a6, Fhl2, Hck, Dsg3, Nme5, Rpgrip1l, Vdr, Pkp3, Krt80, Cdcp1, Lox, Ihh, Aldh3a1, Dzip1, Rcor2, Cavin1, Odaph, Creb3l1, Srxn1, Metrnl, Foxj1,
Nudcd2, Dsc2, Aspn, Keap1, Fech, Hoatz, Pde8a, Angptl2, Ptprn, Kazald1, Wif1, Pros1, S100a14, Adamts12, Emilin2, Mras, Efhd1, Adh7, Anxa3, Myh9, Lad1, Plaur, Sorcs2, Cercam, Foxn1,
Tnfrsf11b, Agt, Dnah2, Asf1b, Zfp750, Plec, Crispld2, Fbn2, Anxa1, Fgfr3, Lgals7, Slc27a2, Dclk2, Cep131, Trpv4, Il10, Dap, P3h3, Tmtc2, Slc13a5, Timp1, Kera, Macc1, Pth1r, Dnali1,
Sgms2, Adgrd1, Trim9, Insc, Krt18, Krt16, Ptk2b, Lrrc23, Sec16b, Nomo1, Tcf7, H6pd, S100a6, Panx3, Lsp1, Slc2a13, Parpbp, Ap1s2, Adamts4, Sspn, Slc16a3, Clic6, Krt14, Cox15, Fgfbp1,
Pkp1, Tacstd2, Ctsc, Asah2, Pcsk6, Pgk1-rs7, Fam81a, Pthlh, Tmem119, Dnah1, Lamc3, Lrriq1, Sec14l3, Lamb3, Rad50, Gpc4, Kank3, Tnfaip2, Flt4, Ifi202b, Ndrg1, Iqcg, Cd9, Ndst3, Deup1,
Nedd9, Csf1, Adamts2, Ripor3, Cmya5, Cdh1, Shank1, Svep1, Nab1, Gramd2a, Gadd45b, Alpl, Loxl4, Pdlim5, Hlcs, Pcdhgb4, Bhlhe40, Adpgk, Rrp12, Ramp1, Epcam, Igfbp7, Slc1a4, Maf, Lamc2
